Organism: Homo sapiens
Source: Harmonizome dataset NIBR DRUG-seq U2OS MoA Box Gene Expression Profiles
Set type: drug perturbation
Association: gene-drug perturbation associations by differential expression of gene following drug perturbation
Measurement: gene expression by RNA-seq

Increased expression (13):
- APRT (adenine phosphoribosyltransferase)
- CSNK2B (casein kinase 2 beta)
- NBEAL1 (neurobeachin like 1)
- RPL12 (ribosomal protein L12)
- KRT81 (keratin 81)
- TIMM8B (translocase of inner mitochondrial membrane 8 homolog B)
- ROMO1 (reactive oxygen species modulator 1)
- NME1 (NME/NM23 nucleoside diphosphate kinase 1)
- RPL31 (ribosomal protein L31)
- CST3 (cystatin C)
- QTRT1 (queuine tRNA-ribosyltransferase catalytic subunit 1)
- RPL38 (ribosomal protein L38)
- MYL12B (myosin light chain 12B)

Decreased expression (2):
CCNJL, HNRNPH2

Gene list: BB-25-NU80_0.1uM
Dose=0.1uM, 7-tert-butyl-6-(4-chloro-phenyl)-2-thioxo-2,3-dihydro-1H-pyrido[2,3-d]pyrimidin-4-one, TRPV1 (Vanilloid VR1 Receptor) Antagonists targeting TRPV1 (Novartis, 9950097)
Link: https://pubchem.ncbi.nlm.nih.gov/compound/9950097
